Set: LJP006 LNCAP 24H-MK-2206-0.12
Species: Homo sapiens
Database: Enrichr library LINCS L1000 Chem Pert
Set type: genes differentially expressed after treatment with a drug or compound
Resource: https://clue.io/

Up-regulated or higher (55):
GALNT2, SST, DPYSL3, KLK5, MICAL2, THBS4, TFF3, EGR3, SFRP4, TLK2, TOX3, PDGFRL, ALDH2, IDS, CXCL14, AMACR, APOD, GOLM1, LGALS8, AKAP8, OGT, CLPX, TPP1, TMC5, MAOB,
UGCG, CHN2, RAI14, ARG1, BEX1, RPL31, CILP, IGFBP7, SPATA20, GOLGA8B, MVP, ANXA4, ARL6IP5, PDZK1, COL18A1, CCN2, GREB1, SELENOP, CFB, CHI3L1, COL4A5, PTGIS, LAMP2, SPINK5, SH3BGRL,
RPS11, GOLGA8A, RASSF2, COMP, SERPINE2

Down-regulated or lower (113):
- AKR1B10 (aldo-keto reductase family 1 member B10)
- ASF1B (anti-silencing function 1B histone chaperone)
- ASPM (assembly factor for spindle microtubules)
- ATAD2 (ATPase family AAA domain containing 2)
- ATF5 (activating transcription factor 5)
- AURKB (aurora kinase B)
- BIRC5 (baculoviral IAP repeat containing 5)
- BUB1 (BUB1 mitotic checkpoint serine/threonine kinase)
- C1QB (complement C1q B chain)
- CAV2 (caveolin 2)
- CCNA2 (cyclin A2)
- CCNB1 (cyclin B1)
- CCNB2 (cyclin B2)
- CDC20 (cell division cycle 20)
- CDC45 (cell division cycle 45)
- CDC6 (cell division cycle 6)
- CDCA3 (cell division cycle associated 3)
- CDK1 (cyclin dependent kinase 1)
- CDKN1A (cyclin dependent kinase inhibitor 1A)
- CDKN3 (cyclin dependent kinase inhibitor 3)
- CENPA (centromere protein A)
- CENPE (centromere protein E)
- CENPU (centromere protein U)
- CEP55 (centrosomal protein 55)
- CKS1B (CDC28 protein kinase regulatory subunit 1B)
- CRYAB (crystallin alpha B)
- CSTA (cystatin A)
- DCK (deoxycytidine kinase)
- DKK1 (dickkopf Wnt signaling pathway inhibitor 1)
- DLGAP5 (DLG associated protein 5)
- DTL (denticleless E3 ubiquitin protein ligase adapter)
- EBP (EBP cholestenol delta-isomerase)
- EFEMP1 (EGF-like fibulin extracellular matrix protein 1)
- FABP5 (fatty acid binding protein 5)
- FEN1 (flap structure-specific endonuclease 1)
- FOXM1 (forkhead box M1)
- FSCN1 (fascin actin-bundling protein 1)
- GATA3 (GATA binding protein 3)
- GBP1 (guanylate binding protein 1)
- GINS2 (GINS complex subunit 2)
- GTSE1 (G2 and S-phase expressed 1)
- H1-10 (H1.10 linker histone)
- H2AX (H2A.X variant histone)
- HBB (hemoglobin subunit beta)
- HJURP (Holliday junction recognition protein)
- HMGB2 (high mobility group box 2)
- IGHM (immunoglobulin heavy constant mu)
- IGKC (immunoglobulin kappa constant)
- IGL (immunoglobulin lambda locus)
- IL32 (interleukin 32)
- KIF11 (kinesin family member 11)
- KIF20A (kinesin family member 20A)
- KIF4A (kinesin family member 4A)
- KRT19 (keratin 19)
- LIG1 (DNA ligase 1)
- LMNB1 (lamin B1)
- MAD2L1 (mitotic arrest deficient 2 like 1)
- MAGEA3 (MAGE family member A3)
- MAGEA6 (MAGE family member A6)
- MALL (mal, T cell differentiation protein like)
- MCM10 (minichromosome maintenance 10 replication initiation factor)
- MCM4 (minichromosome maintenance complex component 4)
- MCM5 (minichromosome maintenance complex component 5)
- MCM6 (minichromosome maintenance complex component 6)
- MCM7 (minichromosome maintenance complex component 7)
- MELK (maternal embryonic leucine zipper kinase)
- MKI67 (marker of proliferation Ki-67)
- MSH2 (mutS homolog 2)
- MYBL1 (MYB proto-oncogene like 1)
- MYBL2 (MYB proto-oncogene like 2)
- NCAPG (non-SMC condensin I complex subunit G)
- NEK2 (NIMA related kinase 2)
- NT5DC2 (5'-nucleotidase domain containing 2)
- NUSAP1 (nucleolar and spindle associated protein 1)
- OIP5 (Opa interacting protein 5)
- OPN3 (opsin 3)
- PALLD (palladin, cytoskeletal associated protein)
- PBK (PDZ binding kinase)
- PCLAF (PCNA clamp associated factor)
- PHLDA1 (pleckstrin homology like domain family A member 1)
- PKIA (cAMP-dependent protein kinase inhibitor alpha)
- PLK1 (polo like kinase 1)
- PPP1R3C (protein phosphatase 1 regulatory subunit 3C)
- PRC1 (protein regulator of cytokinesis 1)
- PRIM1 (DNA primase subunit 1)
- RAD51C (RAD51 paralog C)
- RARRES1 (retinoic acid receptor responder 1)
- RFC2 (replication factor C subunit 2)
- RFC3 (replication factor C subunit 3)
- RFC5 (replication factor C subunit 5)
- RHOBTB3 (Rho related BTB domain containing 3)
- RND3 (Rho family GTPase 3)
- S100P (S100 calcium binding protein P)
- SIVA1 (SIVA1 apoptosis inducing factor)
- SLC2A5 (solute carrier family 2 member 5)
- SMC4 (structural maintenance of chromosomes 4)
- SPC25 (SPC25 component of NDC80 kinetochore complex)
- STMN1 (stathmin 1)
- SULF1 (sulfatase 1)
- TACC3 (transforming acidic coiled-coil containing protein 3)
- THBS1 (thrombospondin 1)
- TK1 (thymidine kinase 1)
- TLR4 (toll like receptor 4)
- TOP2A (DNA topoisomerase II alpha)
- TPX2 (TPX2 microtubule nucleation factor)
- TRIB3 (tribbles pseudokinase 3)
- TRIM16 (tripartite motif containing 16)
- TRIP13 (thyroid hormone receptor interactor 13)
- TSPAN13 (tetraspanin 13)
- UBE2C (ubiquitin conjugating enzyme E2 C)
- UBE2S (ubiquitin conjugating enzyme E2 S)
- WNT5A (Wnt family member 5A)
- ZWILCH (zwilch kinetochore protein)
